Gene list: GSE192860 0 V 1 TRIFLUOPERAZINE HUMAN
Species: Homo sapiens
Database: Enrichr library RummaGEO DrugPerturbations 2025
Study: GSE192860
Set type: genes differentially expressed after treatment with a drug or compound
Resource: https://rummageo.com/

Up-regulated or higher (976):
AAK1, ABCA12, ABCA13, ABCA3, ABCC2, ABCC3, ABCG2, ABHD3, ABHD6, ABL2, ABLIM2, ABLIM3, ABR, ABTB3, ACBD3, ACD, ACER3, ACOT1, ACP5, ACSL1, ACSS2, ACTR3C, ACVR1C, ADAM12, ADAM17,
ADAM8, ADAMTS16, ADAMTS17, ADORA2B, AFAP1L1, AFDN, AFTPH, AGAP1, AGFG1, AGTPBP1, AHR, AIDA, AKAP12, AKAP9, AKR1B10, AKR1C1, ALCAM, AMDHD2, AMMECR1, AMPD3, AMZ1, ANKDD1A, ANKRD10, ANKRD12, ANKRD22,
ANKRD36, ANKRD36C, ANTXR2, ANXA3, AP1AR, APP, ARCN1, AREG, ARF4, ARFGAP3, ARHGAP12, ARHGAP31, ARHGEF40, ARL14, ARL4C, ARL8B, ARMCX3, ARSD, ARVCF, ASAH1, ASB1, ASB2, ATG2A, ATP2B1, ATP6AP1,
ATP6V0D1, ATP6V0E1, ATP6V1B2, ATP6V1C1, ATP6V1D, ATP6V1E1, AVL9, B3GNT3, B3GNT5, B4GALNT2, BACE2, BACH2, BAIAP2L2, BAIAP3, BCAN, BCAR3, BCL11B, BCL2L2-PABPN1, BCLAF3, BDKRB1, BDKRB2, BHLHE40, BHLHE41, BIRC3, BLACAT1,
BLNK, BLOC1S6, BMP2K, BNIP3L, BOD1L1, BRIP1, BTBD19, BZW1, C11orf96, C1GALT1, C2orf92, C3, C4orf50, CACUL1, CALB1, CALCOCO1, CALU, CAMK2D, CAPN2, CAPRIN2, CAVIN4, CC2D1B, CCDC40, CCL20, CCN3,
CCNI, CCNL1, CCPG1, CCRL2, CCSER2, CD163L1, CD44, CD46, CD55, CD63, CD70, CDA, CEL, CEP72, CERT1, CFAP73, CFAP96, CFH, CGNL1, CHIC1, CHMP2B, CHORDC1, CHPF2, CHST2, CLCN5,
CLCN7, CLDN12, CLDN3, CLDN4, CLINT1, CLIP1, CLIP2, CLIP4, CLMP, CLN8, CMTM6, CMTM8, COG6, COL6A1, COL6A2, COPA, COPB1, COPG1, COPRS, CORO1B, CORO6, COX6B2, COXFA4L2, CPEB2, CPEB4,
CPNE8, CPVL, CRB3, CREB3L4, CREB5, CREBL2, CREBRF, CREG1, CRYM, CSF1, CSF2, CSRNP1, CSRP1, CSTB, CTNS, CTSA, CTSD, CTTN, CWC22, CXCL2, CXCL8, CYB5B, CYLD, CYP1A1, CYP1B1,
CYP2C8, CYP3A5, CYP4F11, CYP4V2, CYSTM1, DAB2, DAD1, DAPK1, DAPP1, DCBLD2, DEF8, DENND10, DENND4A, DEPP1, DERL1, DGKE, DGKQ, DHDDS, DHX32, DIPK1A, DLG5, DMRT1, DNAH11, DNAJB9, DNAJC10,
DNAJC3, DNASE1L3, DNER, DNTTIP2, DOCK11, DOK7, DRAM1, DST, DUSP10, DUSP16, DUSP3, DUSP4, DUSP5, DUSP6, DUSP8, DYRK3, DYSF, E2F7, EDEM1, EFNB1, EGFL7, EHBP1L1, EID3, EIF2AK3, EIF3A,
EIF4G3, EIF5, EIF5A2, EIF5B, ELOVL4, ELOVL7, EML5, EMP3, ENO2, EOMES, EPB41, EPB41L1, EPHA2, ERCC1, ERGIC1, ERGIC2, ERLEC1, ERN1, ERO1A, ERO1B, ERVV-2, ESCO1, ESF1, ETS1, ETV1,
ETV4, ETV5, EXOC1, EXT1, EYA4, F2RL2, FA2H, FABP3, FAM107B, FAM114A1, FAM8A1, FASN, FBXO32, FEM1C, FIG4, FLCN, FMNL2, FNDC11, FNDC3B, FNIP1, FNIP2, FOLR2, FOLR3, FOSL1, FOSL2,
FOXA2, FOXO3, FRMD1, FRMD8, FTH1, FTL, FUCA1, FXYD2, FXYD6-FXYD2, G0S2, GALE, GBE1, GCC2, GCLC, GCNT3, GCNT4, GDAP2, GDF15, GFPT1, GFPT2, GIMAP8, GIPR, GJB4, GJB5, GLMP,
GMNN, GNPDA1, GOLGA2, GOLGA3, GOLGA4, GOLGA8B, GOLGB1, GOLT1B, GPAT3, GPATCH2L, GPNMB, GPR137B, GPR150, GPR3, GPRC5C, GPX1, GPX4, GREB1, GREP1, GRHL1, GRK4, GRM4, GRN, GSDME, GSK3B,
GSKIP, GULP1, HAPLN3, HAPSTR1, HAS3, HAUS6, HBEGF, HBP1, HDAC9, HEPHL1, HERC4, HERPUD1, HEXB, HGFAC, HHLA1, HIF1A, HIVEP1, HKDC1, HMGA2, HMOX1, HOOK2, HS1BP3, HSD17B12, HSPA13, HSPA5,
HYOU1, ICAM1, ICOSLG, IDH1, IER3, IFNGR1, IFT20, IGF2R, IGFBP3, IGFBP7, IGFL1, IGSF22, IKBKE, IL1A, IL1B, IL1RN, IL20, IL24, IL27RA, IL36B, IL36G, IL4R, IL6R, IL6ST, INMT,
INPP4B, INPPL1, INSIG2, IPMK, IQGAP1, IRAK2, IRF5, IRS2, ITCH, ITGA2, ITGA3, ITGA5, ITGAM, ITGAX, ITGB2, ITGB5, ITGB8, ITPR3, ITSN2, JCAD, JMJD1C, JMY, KCNAB2, KCNH2, KCNK5,
KDELR2, KDELR3, KDM1A, KDM6B, KDM7A, KDSR, KHDC1L, KIFC3, KLF11, KLF6, KLHL24, KLHL30, KLHL5, KRT75, KRTAP9-6, KYNU, LACTB, LAMA1, LAMA4, LAMP2, LAMTOR3, LCK, LCN2, LDAF1, LDLRAP1,
LGALS3, LGALS8, LHFPL2, LIF, LIG4, LITAF, LOX, LPCAT1, LPIN2, LRATD2, LRRC49, LRRC8A, LRRK1, LURAP1L, LYN, LYSET, LYSMD3, LYST, LZTS1, LZTS3, M6PR, MACF1, MAFF, MAFG, MAL2,
MANBA, MAP1B, MAP2K3, MAP3K12, MAP7, MAP7D2, MAPRE3, MAT1A, MCF2L, MCOLN3, MCTP1, MEF2D, MEGF6, MEIS3, MFGE8, MFSD1, MFSD2A, MGAT4B, MGLL, MIA3, MICAL2, MID2, MIMS1, MINDY2, MMP1,
MMP10, MMP12, MMP15, MMP3, MNT, MOSPD1, MPC1, MPZ, MPZL2, MPZL3, MRNIP, MROH1, MSANTD3, MTHFR, MUC20, MUC21, MVP, MYO10, MYO18A, MYO1B, MYO5A, N4BP3, NAMPT, NANOS3, NCF2,
NDRG1, NEDD4, NEDD4L, NEK1, NEURL2, NFKB2, NGFR, NIBAN1, NOD2, NOL8, NOMO1, NPAS2, NPC1, NPC2, NPPA, NR1D2, NRIP1, NT5DC3, NT5DC4, NUCB2, NUDT4, NWD2, NXPH4, OBSCN, OCLN,
OPTN, OR2F1, OR2T11, ORAI3, OSBP, OSBP2, OSBPL2, OSBPL8, OSGIN1, OSGIN2, OSMR, OSTM1, P2RX4, P2RX7, P3H1, PADI3, PAG1, PALM2AKAP2, PBXIP1, PCDH1, PCDHGC3, PDE2A, PDXDC1, PDZD8, PEPD,
PER1, PEX13, PFKFB2, PFKP, PGF, PGM3, PGPEP1, PHF20L1, PHLDA1, PHYH, PI4K2A, PICALM, PIGA, PIK3CA, PINK1, PIP4K2C, PIP4P1, PIP4P2, PITPNC1, PKP2, PLA1A, PLA2G4C, PLAU, PLB1, PLD6,
PLEKHB2, PLEKHF1, PLEKHG1, PLEKHG3, PLEKHM1, PLEKHO2, PLK3, PLPP3, PLPP6, PLXNA3, PLXNB3, PNKD, PNMA6A, PNPLA8, PNRC1, POFUT2, POLM, PPARA, PPARG, PPIF, PPL, PPP1CB, PPP1R14C, PPP1R3G, PPP2R5B,
PPP4R4, PRG2, PRICKLE1, PRKAG2, PRNP, PROC, PRSS22, PRSS8, PSCA, PSD4, PSG4, PTAFR, PTGES, PTK6, PTP4A2, PTPDC1, PTPRE, PTPRM, PTPRR, PTTG1IP, PTX3, PXDN, PYGB, RAB17, RAB18,
RAB22A, RAB27B, RAB32, RAB38, RAB3IL1, RAB3IP, RAB40AL, RAB5A, RAB7A, RAB8B, RAB9A, RABAC1, RAC2, RAD50, RAP1B, RAP1GAP, RAPH1, RASSF3, RASSF6, RB1CC1, RBAK-RBAKDN, RBM41, RELB, RELL1, RENBP,
REPS2, RESF1, RFFL, RHOQ, RICTOR, RIMOC1, RNASE7, RND3, RNF13, RNF145, RNF146, RNF175, RNF19A, RNF24, RNF6, RNMT, ROCK1, RORA, RPE65, RPS27L, RRAGC, RRAGD, RRBP1, RSPH3, SAMD14,
SAR1B, SARAF, SAV1, SCGB3A2, SCNN1A, SDC1, SDC4, SDCBP, SDR16C5, SEC22B, SEC24A, SEC24D, SEC31A, SEC62, SEL1L, SEL1L3, SEMA3A, SEMA3B, SEMA6A, SEPHS2, SEPSECS, SERINC1, SERINC2, SERINC5, SERPINB8,
SERPINI2, SFMBT2, SFTPA2, SFXN3, SGPP2, SH2D5, SH3PXD2A, SH3TC2, SHC2, SHC3, SHISA2, SHISAL1, SIGIRR, SIPA1L2, SIRPA, SIRPB1, SLAMF7, SLC12A7, SLC12A8, SLC16A13, SLC16A3, SLC17A5, SLC20A1, SLC25A37, SLC28A3,
SLC29A3, SLC2A3, SLC2A6, SLC30A5, SLC33A1, SLC35E3, SLC35F6, SLC36A1, SLC36A4, SLC37A2, SLC37A3, SLC38A1, SLC38A2, SLC38A7, SLC41A2, SLC45A4, SLC49A4, SLC5A3, SLC67A1, SLC6A15, SLC6A6, SLC6A8, SLC7A11, SLC7A8, SLC9A1,
SLC9A2, SLCO1B1, SLCO1B3, SLCO1C1, SLCO4A1, SLFN5, SLITRK6, SLK, SLMAP, SMC6, SMIM1, SMIM29, SMOX, SND1, SNPH, SNX2, SNX8, SNX9, SOD2, SPAG9, SPAM1, SPART, SPHK1, SPINT2, SPIRE1,
SPNS1, SPRED1, SPRED2, SPRR3, SPRY2, SPRY4, SPTLC1, SQSTM1, SREK1, SRMS, SRP54, SRPRA, SSH1, SSTR3, ST3GAL5, STAMBPL1, STK10, STK17B, STK40, STRIP2, STX11, STX3, STX4, STXBP1, SUCO,
SVIL, SWT1, SYNJ2, SYT14, SYT7, SYTL3, TAC4, TAF13, TANGO2, TANK, TAX1BP1, TBC1D15, TBC1D23, TBK1, TCEAL9, TCP10L, TCP11L2, TEP1, TESK2, TG, TGFA, THSD4, THUMPD1, TIMP3, TIPARP,
TJP2, TLCD3A, TLR2, TM4SF19, TM9SF3, TMBIM1, TMBIM6, TMC7, TMED7-TICAM2, TMEM106B, TMEM154, TMEM156, TMEM181, TMEM184B, TMEM263, TMEM33, TMEM39A, TMEM40, TMEM86A, TMF1, TMPRSS4, TMSB4X, TNFAIP2, TNFAIP3, TNFAIP6,
TNFRSF14, TNFRSF1B, TNFRSF9, TNFSF14, TNFSF15, TNFSF8, TNFSF9, TNIP1, TNNC1, TNXB, TOB1, TOLLIP, TOM1, TP53BP2, TP53INP2, TPBG, TPMT, TPRA1, TPRG1L, TRAF1, TRAM1, TRIB2, TRIM55, TRIML2, TRIP11,
TRMT9B, TRPV3, TSC1, TSC22D2, TSNARE1, TSPAN1, TSPAN13, TSPAN5, TTBK2, TTC7B, TTLL8, TTYH2, TUT7, TVP23B, TXNRD1, UAP1L1, UBASH3B, UBLCP1, UFM1, UGT1A6, ULBP2, UNC13A, UPP1, USO1, USP12,
USP21, USP53, UST, UVRAG, UXS1, VASH1, VAT1, VEGFA, VEGFB, VPS18, VPS53, VWA7, WASHC2A, WASHC2C, WBP2, WDR19, WDR26, WDR48, WHRN, WIPI1, WNT5A, WSB1, WSB2, WTAP, XDH,
YIF1A, ZBED2, ZBTB10, ZBTB43, ZC3H12C, ZCCHC24, ZDHHC7, ZG16B, ZMIZ1, ZNF165, ZNF217, ZNF254, ZNF275, ZNF277, ZNF292, ZNF398, ZNF460, ZNF469, ZNF483, ZNF638, ZNF721, ZNF761, ZNF841, ZSWIM4, ZSWIM8,
ZXDC

Down-regulated or lower (603):
ZNF169, IFI6, PSMB10, NFS1, SHFL, NOLC1, SLC15A3, TYMS, HOXD10, PIF1, KRT80, KRT15, KRT77, LGR5, CCDC3, CYP7B1, RTL10, CDPF1, PYGL, TRIM69, RUMY4, ZNFX1, CHDH, SIGMAR1, PDAP1,
AK2, USP25, ANAPC7, CD151, RNPS1, MRTO4, AFMID, TRAIP, RFC3, HSH2D, SRF, PRMT3, ERI3, ORC6, ECHS1, NPTX1, JADE1, CTSC, IFNL1, AUNIP, NSD2, UBE2L6, STAT1, KRT5, CSRP2,
HLA-DRB5, CCL4L2, DSTYK, DERPC, MANBAL, EBPL, CMTR1, IER2, RANBP1, TIPE1, BMP7, C6orf132, EMC10, DLX1, TNNI3, CYP4F12, EDN2, BIRC5, GLI2, MRPL24, RUSC1, TFDP1, GBP1, ADA, CDCA5,
C1QBP, AURKB, TRIP13, HLA-DPA1, HEY2, RAD51AP1, NOTCH3, KIF22, IFIH1, MYMK, PLBD1, PRLR, IGFBP6, SEC14L3, DUSP9, NOP16, SHISA5, RRM2, BMF, TRDN, NOP2, DCN, POLD1, SAMHD1, CCR3,
RBM3, CD74, OASL, UPK1B, SAMD11, KAT2A, CAPSL, NOPCHAP1, EXOSC2, ALPG, ADAMTS15, KRT8, ALDH1A1, PLEKHA4, POLD2, ALPP, APOL6, KIFC1, RABEPK, MUSK, DDX60L, MYBL2, JPT1, OSR2, SOX4,
ISG15, LRRC7, OCA2, ARHGEF37, BCO1, RFESD, OAS1, PML, ZC3HAV1, ATP6V1B1, GBP4, BUD23, TRIM10, PLGLB2, GATA2, IFITM1, AKAP7, DLGAP3, KIF2C, IRF7, PSMB9, CCNI, WDR5, DOK1, FAM50B,
IFI27, CHP2, S100A10, GALP, TUFT1, NOSTRIN, TNNT2, GJB2, IGSF9, OVOL1, RCCD1, PLSCR1, CTXN1, PKP1, HLA-DRB1, PDZK1, LRRC32, PPM1K, PAIP2B, CDC42EP3, NTS, FGFR3, ANXA8L1, RIPK4, HERC5,
TRIM14, CRIP2, ITGA1, HERC6, TMEM201, ZWINT, MMACHC, EDAR, CDC25C, PLEKHA1, FOXO6, TCF7L1, MARCKS, APOL1, RNASEH2A, PARP12, FRMD4B, LGALS7B, SLC7A7, DLX3, TENT5B, KIF20A, EXO1, SMAD6, BCL11A,
DDX41, TBX19, CLN6, LOC102724023, HCFC1R1, DUS2, TRIM9, SCIN, YBX2, LIPN, CD24, CDCA8, MRPL16, BCAM, IL7R, FN1, CSAG3, CUX1, ARHGAP23, DKC1, PLAAT2, POLR1G, CDCA4, HIRIP3, NCAPH2,
SLC44A2, PLAAT4, TRIM22, FBXO17, H2AX, LGALS3BP, S1PR5, HSD17B8, MGMT, UBQLNL, DEGS1, MUC13, CKMT1B, MTSS2, DDN, POLR2E, SMAD9, IFITM3, MAZ, LOXL3, CHAF1B, ARL4A, CMPK2, RASGRP3, PGAP2,
LY6D, POLR3K, AFAP1L2, TMCC2, IRF9, RHOBTB3, DHX58, NCLN, ADAMTS10, CCNF, UNC93B1, OAS3, KRT3, THEM5, DUT, EXOSC7, SCN3A, ANKH, RTF1, KRT6A, ETV7, PARP14, DBF4B, PHF19, DDX60,
DECR1, CADM1, EPHB6, GABRA4, CMKLR2, ATP6V1C2, KRT14, RUVBL1, BAMBI, PA2G4, FCHO1, DMBX1, IGFBP2, RHOV, FGGY, RTKN2, PEMT, HPSE, CASP14, GADD45B, EIF5AL1, CARM1, MAFB, COL9A3, SOX18,
LYPD1, CHEK2, CKS1B, HLA-DRA, SEPTIN5, IVL, NMRAL1, RIGI, GAS7, PLEKHA7, CAMKK1, RCC2, UBTF, TOMM40, IFIT1, PLK1, NUDT19, MAFA, HES2, C21orf58, FKBP7, ATF7IP2, DYNC2I2, TEAD4, KRT4,
CCDC85C, MYL10, CCR1, KRT9, DEPDC7, ACE2, ID3, KRT17, PRPS2, KLK10, TRIM26, BRAT1, TONSL, CALML5, XRCC3, IFI44, UBAC1, CLIC3, TCF19, KRT19, RRP7A, POLR1B, UCK2, ATP1B1, PSMG4,
JDP2, PNPT1, LOXL4, PRMT7, NREP, PIGU, PSME1, ADGRV1, TP73, APRT, XAF1, ID2, CKMT1A, KLF10, CKB, CDCA3, FDXR, NOP56, ETF1, WNT4, PAWR, RTP4, CHLSN, RDM1, KIF24,
IMP4, CALML3, HS6ST1, PMP22, BTN3A2, ANKRD16, PHF11, NOC2L, OVOL2, MX2, IFI35, TACC3, RFC2, SKIL, HIBADH, TERT, UBL7, C1orf167, UBE2C, TBX1, TSPAN32, LY6E, MX1, MYOM2, OGFR,
PROC, TPX2, CHAF1A, ESPN, BTN3A3, POLR2G, RBBP4, DLX5, OR6K6, OAS2, EPSTI1, SH3RF2, TWNK, PRDX4, KCNH3, FOS, RBMS3, TMEM9, CLTB, SLC25A19, TXNRD2, IFIT2, HMGCS2, SAMD9L, TNFSF10,
PYCARD, ARHGEF39, TGM1, SP5, CACNA1H, FOXM1, ZNF750, CNTNAP2, LAMC3, SNRPA, EME1, DTYMK, NRARP, LAP3, EPHA4, IL22RA1, MYCL, PDLIM1, TOMM34, SLC5A5, MTCL1, TAGLN, DIO2, STAT2, GTF2H2,
KIF18B, LMO1, BZW2, RUVBL2, PTPMT1, DDX56, EMC9, GAS1, PCIF1, CELA2A, TGM4, PDZD4, SMAD7, FABP4, CCNB2, PARP9, DTX3L, OLFM4, CLDN16, RUMY2, KCNH4, ATOH8, MYL9, HMGN2, NRM,
ZNF703, SPRR2E, LRRC45, RNF183, PSME2, GBP2, WNT10A, IFIT5, USP18, CAV1, PRDX5, HES4, BST2, DDX39B, KRT10, JAZF1, PHPT1, PAAF1, CCDC194, CCL5, TRANK1, TLE2, KRT1, NHP2, ANO1,
NCAPD2, BBOX1, HEYL, MAK16, GBP5, KRT81, CXCL14, RASA4, HELZ2, PDE4B, PTCD3, RARG, GNPNAT1, LRRN4CL, VAV3, KRT13, TEAD2, GPR63, HR, FABP5, APOBEC3A_B, SRMS, NUSAP1, IFIT3, GNB1L,
SAPCD2, TIPIN, MMP13, PDSS1, GAS6, SKA3, STRADA, MAGEA2, LOC107987479, AOPEP, NME1, LRRC38, C14orf93, POTEF, PRNP, B4GALNT4, NUTM2F, ARHGAP24, TPM1, ARHGAP11B, ID1, CIMAP1B, OGFOD1, LAS1L, TFR2,
TCOF1, SULT2B1, DUSP2, LGALS9, SSTR1, PSMB8, MSX2, NPBWR1, BAG1, FAM216A, KNOP1, REC8, KRT16, TUBA4A, RTN4IP1, HYKK, LRATD1, DIS3L, DGAT2, STOM, DLX2, RIOK1, FZD4, APOL3, LSM4,
E2F2, NEIL3, HENMT1, GALM, STXBP6, PRKCQ, HJURP, PDHA1, PCYOX1L, SLC12A3, LHX3, IFI44L, EXOG, TRAP1, SNCG, EIF2AK2, TRIM6-TRIM34, HOXC13, DSG1, PARP10, FBXO5, TELO2, RSAD2, TFAP4, ASPG,
ARHGAP22, PIKFYVE, SSBP3
